Organism: Homo sapiens
Source: CM4AI KOLF21J CRISPRi Gene Perturbation Atlas, Harmonizome

Up-regulated genes (274):
ABCA9, ABCG5, ACKR3, ACSBG2, ACSS1, ACVR2A, ADGB, ADGRA1, AGFG2, ALOX15B, ANKRD33, ANXA1, AP2M1, APBB3, APLN, APOL1, ARMC12, ARMCX5-GPRASP2, ASTL, ATP10B, ATP5MGL, B3GNT8, BBLN, BLM, BTBD16,
C3orf80, C5orf46, C8orf48, C9orf152, CACNA2D4, CACNG1, CALR3, CAPSL, CASQ2, CBLIF, CCDC17, CCDC175, CCL5, CCL7, CCZ1, CD19, CD38, CD86, CD8B, CDK20, CEACAM18, CFAP206, CFAP47, CFAP99, CFHR3,
CIB2, CIB4, CIMAP1D, CLEC1A, CLTRN, CLVS2, COL11A2, COL17A1, CRB2, CTNNBL1, CTSF, CTXND1, CXCR5, CYP2D6, CYP4F22, DKK2, DLD, DMRT1, DNAI7, DNPEP, DPM1, DYDC1, ECM2, EFEMP1, EFNA3,
ELL3, EPHA5, EPHB1, ERAP2, EXOC4, EXT2, FAM151A, FAM209B, FAM216B, FAM3A, FAM9C, FARSA, FBXL22, FBXO40, FCMR, FGF21, FNDC11, GABRD, GALNTL5, GDPD5, GET4, GFRA2, GIGYF1, GJA4, GJA5,
GLYCTK, GNG13, GNG4, GOLGA6A, GPR137, GPR61, GRP, GSTT2, GUCY2D, H2AC15, H2AC17, H2AC21, H2AC6, HLF, HP, HSD17B13, HSD17B8, HSPB6, IFT88, IL12A, IL33, IMPG2, INCA1, IRX4, ISOC1,
ITGA10, JAKMIP1, KCNA2, KCNJ10, KCNJ9, KLHL33, KLHL34, KLHL41, KMO, KRTAP5-7, LANCL3, LIF, LKAAEAR1, LMNTD1, LMNTD2, LRCH1, LRRC46, LRRC55, LRRC63, LRRC71, LRRN4, LYPD5, LYZL6, MBOAT4, MDM2,
MEP1A, MEPE, MORC1, MTNR1B, MYOCOS, NAA11, NANOGNB, NCBP2, NCKAP5L, NDST4, NDUFA6, NFILZ, NOTCH2NLR, NPIPA9, NPM1, NR4A2, NRSN1, NT5DC4, NTRK1, NUP153, NYX, ODC1, OIT3, OLAH, OR10AG1,
OR5A2, OTOF, PADI3, PANK1, PANO1, PAQR8, PCDHAC1, PGA5, PGC, PIH1D2, PODN, POTEF, PPP1CB, PPP1R14C, PPP1R3C, PRB3, PRSS50, PSMC5, PSMD10, PTPRC, RALYL, RAPSN, RASGRF1, RASGRF2, RCSD1,
RETREG2, RHOD, RNASE1, ROBO4, RPAIN, RTBDN, RTP1, RUBCNL, RUMY3, S100A14, SC5D, SCGB3A1, SCRT1, SEMA3G, SERPINB10, SFXN3, SGCZ, SHE, SHISA8, SHOX, SIRPA, SKI, SLC10A4, SLC22A31, SLC25A31,
SLC25A5, SLC35B1, SMIM35, SMIM45, SMPD3, SOAT2, SPINT4, SSC5D, STX3, SYNPO, TAF6L, TAF9B, TAFA3, TAP2, TARS3, TAS2R3, TAS2R60, TBX10, TDO2, TGM2, THOC7, TLDC2, TMEM115, TMEM121, TMEM221,
TMEM225B, TMEM235, TMIE, TMPRSS11F, TNFRSF18, TNFRSF6B, TNFSF15, TPH1, TTC36, UCN, UGT1A8, UGT2B15, UPK3BL2, USP8, VAX2, VSX2, WDR64, ZBTB16, ZBTB33, ZNF703, ZNF804A, ZNF831, ZNF835, ZNHIT6

Silenced gene: C10orf88
